Clopidogrel_A-427
Homo sapiens, Harmonizome dataset Tahoe Therapeutics Tahoe 100M Perturbation Atlas

Clopidogrel perturbation in A-427 cell line (Tahoe Therapeutics)

Set type: drug perturbation
Association: gene-drug perturbation associations by differential expression of gene following drug perturbation
Measurement: gene expression by RNA-seq

Increased expression (100):
VIM SLC2A3 ITGB1 TMEM41B DCBLD2 HSP90AB1 BIRC6 TXNRD1 NPM1 DST ERRFI1 AREG ANXA1 MED13L XPO1 ZBTB20 NEK7 PDE4D VMP1 USP34 MMP12 ANKRD12 KDM3A ALDH1A1 CXADR
SEMA3A EGLN1 ARL6IP1 TOP2A JMJD1C TENM3 SPAG9 ZNF292 YBX3 NAP1L1 NIPBL CARD16 ECT2 BCAS3 PABPC1 PPP2R2A NFAT5 STARD4 FXR1 LMO7 GARS1 RAD21 GJA1 NCAPD2 TNPO1
ERBB4 EIF4A2 UAP1 EXOC6B CELF2 PDGFC AKT3 CCN2 PCBP2 CEP192 MDM2 PRKCI KLHL24 PGK1 YBX1 ATP11A OXR1 SMYD3 FBXO11 OGA SPATS2 PUM2 NCEH1 MIB1 HNRNPA2B1
CSNK1A1 ERBIN ERC1 DDX5 RIMKLB CHD1 USP9X KLF6 PJA2 KIF5B SERPINB2 MBNL1 ADAM17 TEAD1 CLDN1 CKAP5 ZNF217 PIK3CA PCM1 MARCHF6 SQSTM1 RERE IGF2BP3 CDK17 TMEM123

Decreased expression (100):
- GAPDH (glyceraldehyde-3-phosphate dehydrogenase)
- HMGA2 (high mobility group AT-hook 2)
- TMSB10 (thymosin beta 10)
- SCD (stearoyl-CoA desaturase)
- ACTG1 (actin gamma 1)
- PTMA (prothymosin alpha)
- FTL (ferritin light chain)
- HSP90AA1 (heat shock protein 90 alpha family class A member 1)
- RPL35A (ribosomal protein L35a)
- RPS23 (ribosomal protein S23)
- RPS29 (ribosomal protein S29)
- EGR1 (early growth response 1)
- HMGA1 (high mobility group AT-hook 1)
- POTEF (POTE ankyrin domain family member F)
- INTS6 (integrator complex subunit 6)
- ATP5F1B (ATP synthase F1 subunit beta)
- TPT1 (tumor protein, translationally-controlled 1)
- RPS8 (ribosomal protein S8)
- RAB7A (RAB7A, member RAS oncogene family)
- RPS13 (ribosomal protein S13)
- RPS10 (ribosomal protein S10)
- RPL37A (ribosomal protein L37a)
- TBCA (tubulin folding cofactor A)
- RPL31 (ribosomal protein L31)
- HSPB1 (heat shock protein family B (small) member 1)
- RPS15 (ribosomal protein S15)
- RPS6 (ribosomal protein S6)
- LRRC23 (leucine rich repeat containing 23)
- RPL9 (ribosomal protein L9)
- S100A10 (S100 calcium binding protein A10)
- RPS26 (ribosomal protein S26)
- P4HB (prolyl 4-hydroxylase subunit beta)
- TRMT112 (tRNA methyltransferase activator subunit 11-2)
- PITPNC1 (phosphatidylinositol transfer protein cytoplasmic 1)
- TPM4 (tropomyosin 4)
- TUBA1B (tubulin alpha 1b)
- VDAC1 (voltage dependent anion channel 1)
- RPL38 (ribosomal protein L38)
- RPS14 (ribosomal protein S14)
- HLA-B (major histocompatibility complex, class I, B)
- ERO1A (endoplasmic reticulum oxidoreductase 1 alpha)
- PDIA3 (protein disulfide isomerase family A member 3)
- MAP1LC3B (microtubule associated protein 1 light chain 3 beta)
- RPS11 (ribosomal protein S11)
- CHCHD2 (coiled-coil-helix-coiled-coil-helix domain containing 2)
- LOC102724023 (glutamine amidotransferase class 1 domain containing 3B)
- CALR (calreticulin)
- RPL34 (ribosomal protein L34)
- MSRB3 (methionine sulfoxide reductase B3)
- LDHB (lactate dehydrogenase B)
- S100A11 (S100 calcium binding protein A11)
- CCND1 (cyclin D1)
- TUBB4B (tubulin beta 4B class IVb)
- CUX1 (cut like homeobox 1)
- PA2G4 (proliferation-associated 2G4)
- RPLP2 (ribosomal protein lateral stalk subunit P2)
- LRRTM4 (leucine rich repeat transmembrane neuronal 4)
- RPS27 (ribosomal protein S27)
- GCG (glucagon)
- RAN (RAN, member RAS oncogene family)
- RPS25 (ribosomal protein S25)
- HSPH1 (heat shock protein family H (Hsp110) member 1)
- TUBB (tubulin beta class I)
- PSMA7 (proteasome 20S subunit alpha 7)
- CFAP70 (cilia and flagella associated protein 70)
- NHSL1 (NHS like 1)
- NAV3 (neuron navigator 3)
- HMGB1 (high mobility group box 1)
- HLA-A (major histocompatibility complex, class I, A)
- PRH1 (proline rich protein HaeIII subfamily 1)
- RPL11 (ribosomal protein L11)
- ATN1 (atrophin 1)
- TIMP2 (TIMP metallopeptidase inhibitor 2)
- CNRIP1 (cannabinoid receptor interacting protein 1)
- FADS2 (fatty acid desaturase 2)
- FASN (fatty acid synthase)
- SRSF3 (serine and arginine rich splicing factor 3)
- RPL28 (ribosomal protein L28)
- DNAJA1 (DnaJ heat shock protein family (Hsp40) member A1)
- TUBA1C (tubulin alpha 1c)
- RPL8 (ribosomal protein L8)
- COMMD10 (COMM domain containing 10)
- PCDH9 (protocadherin 9)
- PKM (pyruvate kinase M1/2)
- DNAJB1 (DnaJ heat shock protein family (Hsp40) member B1)
- RPL15 (ribosomal protein L15)
- C1S (complement C1s)
- VTI1A (vesicle transport through interaction with t-SNAREs 1A)
- TM4SF1 (transmembrane 4 L six family member 1)
- HSPE1 (heat shock protein family E (Hsp10) member 1)
- FTH1 (ferritin heavy chain 1)
- TRAF3 (TNF receptor associated factor 3)
- MYH15 (myosin heavy chain 15)
- YWHAB (tyrosine 3-monooxygenase/tryptophan 5-monooxygenase activation protein beta)
- AHRR (aryl hydrocarbon receptor repressor)
- PDCD5 (programmed cell death 5)
- S100A9 (S100 calcium binding protein A9)
- SHISA5 (shisa family member 5)
- RPL23 (ribosomal protein L23)
- ATP5MF (ATP synthase membrane subunit f)
